Gene set: Afatinib_COLO 205
Species: Homo sapiens
Database: Harmonizome dataset Tahoe Therapeutics Tahoe 100M Perturbation Atlas
Description: Afatinib perturbation in COLO 205 cell line (Tahoe Therapeutics)
Set type: drug perturbation
Association: gene-drug perturbation associations by differential expression of gene following drug perturbation
Measurement: gene expression by RNA-seq

Increased expression (100):
- LCN2 (lipocalin 2)
- GCLC (glutamate-cysteine ligase catalytic subunit)
- STS (steroid sulfatase)
- NFAT5 (nuclear factor of activated T cells 5)
- N4BP2L2 (NEDD4 binding protein 2 like 2)
- B4GALT5 (beta-1,4-galactosyltransferase 5)
- IMMP2L (inner mitochondrial membrane peptidase subunit 2)
- HSP90AA1 (heat shock protein 90 alpha family class A member 1)
- LUC7L3 (LUC7 like 3 pre-mRNA splicing factor)
- IFIT2 (interferon induced protein with tetratricopeptide repeats 2)
- RPS6 (ribosomal protein S6)
- PLSCR2 (phospholipid scramblase 2)
- IFNGR1 (interferon gamma receptor 1)
- RPS12 (ribosomal protein S12)
- PTGR1 (prostaglandin reductase 1)
- KTN1 (kinectin 1)
- ITGA2 (integrin subunit alpha 2)
- FTL (ferritin light chain)
- EEF2 (eukaryotic translation elongation factor 2)
- PITPNC1 (phosphatidylinositol transfer protein cytoplasmic 1)
- CTNNA1 (catenin alpha 1)
- BICRAL (BICRA like chromatin remodeling complex associated protein)
- IFIT3 (interferon induced protein with tetratricopeptide repeats 3)
- GULP1 (GULP PTB domain containing engulfment adaptor 1)
- RPL9 (ribosomal protein L9)
- HKDC1 (hexokinase domain containing 1)
- LPP (LIM domain containing preferred translocation partner in lipoma)
- RABGAP1L (RAB GTPase activating protein 1 like)
- SAMD12 (sterile alpha motif domain containing 12)
- DDX60L (DExD/H-box 60 like)
- HSPH1 (heat shock protein family H (Hsp110) member 1)
- ARGLU1 (arginine and glutamate rich 1)
- TSHZ2 (teashirt zinc finger homeobox 2)
- DST (dystonin)
- AKAP13 (A-kinase anchoring protein 13)
- RPS3 (ribosomal protein S3)
- RPS8 (ribosomal protein S8)
- HSP90AB1 (heat shock protein 90 alpha family class B member 1)
- RPL37A (ribosomal protein L37a)
- PLOD2 (procollagen-lysine,2-oxoglutarate 5-dioxygenase 2)
- HSPA8 (heat shock protein family A (Hsp70) member 8)
- WWOX (WW domain containing oxidoreductase)
- MT2A (metallothionein 2A)
- UBR2 (ubiquitin protein ligase E3 component n-recognin 2)
- BCL2L1 (BCL2 like 1)
- FBXL17 (F-box and leucine rich repeat protein 17)
- TAF15 (TATA-box binding protein associated factor 15)
- IFIT1 (interferon induced protein with tetratricopeptide repeats 1)
- AKR1C3 (aldo-keto reductase family 1 member C3)
- ZHX2 (zinc fingers and homeoboxes 2)
- MLPH (melanophilin)
- MUC13 (mucin 13, cell surface associated)
- RPL21 (ribosomal protein L21)
- SRRM2 (serine/arginine repetitive matrix 2)
- AKAP12 (A-kinase anchoring protein 12)
- ZMYM2 (zinc finger MYM-type containing 2)
- DIP2B (DIP2 acetate--CoA ligase B (putative))
- BAZ1A (bromodomain adjacent to zinc finger domain 1A)
- ABCA1 (ATP binding cassette subfamily A member 1)
- RPL31 (ribosomal protein L31)
- VIM (vimentin)
- TRIP12 (thyroid hormone receptor interactor 12)
- PDZD8 (PDZ domain containing 8)
- NPLOC4 (NPL4 homolog, ubiquitin recognition factor)
- NPM1 (nucleophosmin 1)
- DCBLD2 (discoidin, CUB and LCCL domain containing 2)
- EPB41L1 (erythrocyte membrane protein band 4.1 like 1)
- EEF1A1 (eukaryotic translation elongation factor 1 alpha 1)
- EFNA5 (ephrin A5)
- ATP10B (ATPase phospholipid transporting 10B (putative))
- EIF4G3 (eukaryotic translation initiation factor 4 gamma 3)
- HNRNPA1 (heterogeneous nuclear ribonucleoprotein A1)
- OARD1 (O-acyl-ADP-ribose deacylase 1)
- CHD8 (chromodomain helicase DNA binding protein 8)
- RPS17 (ribosomal protein S17)
- PCBP2 (poly(rC) binding protein 2)
- TRIM14 (tripartite motif containing 14)
- WNK1 (WNK lysine deficient protein kinase 1)
- AKR1C2 (aldo-keto reductase family 1 member C2)
- IFITM3 (interferon induced transmembrane protein 3)
- YWHAG (tyrosine 3-monooxygenase/tryptophan 5-monooxygenase activation protein gamma)
- SET (SET nuclear proto-oncogene)
- ARHGEF12 (Rho guanine nucleotide exchange factor 12)
- PHC3 (polyhomeotic homolog 3)
- HIVEP2 (HIVEP zinc finger 2)
- PNN (pinin, desmosome associated protein)
- CCND3 (cyclin D3)
- MAP4K4 (mitogen-activated protein kinase kinase kinase kinase 4)
- FOXO1 (forkhead box O1)
- RPS27 (ribosomal protein S27)
- AKAP11 (A-kinase anchoring protein 11)
- SOX4 (SRY-box transcription factor 4)
- TPM3 (tropomyosin 3)
- MYCBP2 (MYC binding protein 2)
- SIPA1L2 (signal induced proliferation associated 1 like 2)
- ZNF148 (zinc finger protein 148)
- PTK2 (protein tyrosine kinase 2)
- HDGF (heparin binding growth factor)
- TXNRD1 (thioredoxin reductase 1)
- SMYD3 (SET and MYND domain containing 3)

Decreased expression (100):
- LMO7 (LIM domain 7)
- HSP90B1 (heat shock protein 90 beta family member 1)
- EZR (ezrin)
- ANXA2 (annexin A2)
- EGR1 (early growth response 1)
- SQSTM1 (sequestosome 1)
- TPT1 (tumor protein, translationally-controlled 1)
- SPTBN1 (spectrin beta, non-erythrocytic 1)
- HSPA5 (heat shock protein family A (Hsp70) member 5)
- FOS (Fos proto-oncogene, AP-1 transcription factor subunit)
- MBNL2 (muscleblind like splicing regulator 2)
- STAT1 (signal transducer and activator of transcription 1)
- MYO1E (myosin IE)
- P4HB (prolyl 4-hydroxylase subunit beta)
- IRF1 (interferon regulatory factor 1)
- MACC1 (MET transcriptional regulator MACC1)
- CHST11 (carbohydrate sulfotransferase 11)
- NDRG1 (N-myc downstream regulated 1)
- SEC31A (SEC31 homolog A, COPII component)
- GAPDH (glyceraldehyde-3-phosphate dehydrogenase)
- EPS8 (EGFR pathway substrate 8, signaling adaptor)
- ZMYND8 (zinc finger MYND-type containing 8)
- SCD (stearoyl-CoA desaturase)
- H1-0 (H1.0 linker histone)
- TNFRSF10B (TNF receptor superfamily member 10b)
- ITGA6 (integrin subunit alpha 6)
- BTBD9 (BTB domain containing 9)
- GMDS (GDP-mannose 4,6-dehydratase)
- HLA-B (major histocompatibility complex, class I, B)
- RUNX1 (RUNX family transcription factor 1)
- PDIA3 (protein disulfide isomerase family A member 3)
- SPATA13 (spermatogenesis associated 13)
- RHOBTB3 (Rho related BTB domain containing 3)
- MORF4L2 (mortality factor 4 like 2)
- JUN (Jun proto-oncogene, AP-1 transcription factor subunit)
- RAB7A (RAB7A, member RAS oncogene family)
- PLSCR1 (phospholipid scramblase 1)
- YWHAZ (tyrosine 3-monooxygenase/tryptophan 5-monooxygenase activation protein zeta)
- GOLGB1 (golgin B1)
- RRBP1 (ribosome binding protein 1)
- EFNB2 (ephrin B2)
- UBC (ubiquitin C)
- DNAJC15 (DnaJ heat shock protein family (Hsp40) member C15)
- CCNL1 (cyclin L1)
- GFPT1 (glutamine--fructose-6-phosphate transaminase 1)
- CYP3A5 (cytochrome P450 family 3 subfamily A member 5)
- HDLBP (high density lipoprotein binding protein)
- RBM39 (RNA binding motif protein 39)
- PRKCA (protein kinase C alpha)
- ATP1B1 (ATPase Na+/K+ transporting subunit beta 1)
- HLA-E (major histocompatibility complex, class I, E)
- ITPKC (inositol-trisphosphate 3-kinase C)
- SNTB1 (syntrophin beta 1)
- ACTN4 (actinin alpha 4)
- AHI1 (Abelson helper integration site 1)
- SDC4 (syndecan 4)
- B2M (beta-2-microglobulin)
- POLR2A (RNA polymerase II subunit A)
- RAB1A (RAB1A, member RAS oncogene family)
- BLZF1 (basic leucine zipper nuclear factor 1)
- PERP (p53 apoptosis effector related to PMP22)
- LOC102724023 (glutamine amidotransferase class 1 domain containing 3B)
- STAT3 (signal transducer and activator of transcription 3)
- NCKAP5 (NCK associated protein 5)
- NAMPT (nicotinamide phosphoribosyltransferase)
- HMGCS1 (3-hydroxy-3-methylglutaryl-CoA synthase 1)
- CALU (calumenin)
- ANKHD1 (ankyrin repeat and KH domain containing 1)
- TMPRSS4 (transmembrane serine protease 4)
- CXCL8 (C-X-C motif chemokine ligand 8)
- ABLIM1 (actin binding LIM protein 1)
- SDCBP2 (syndecan binding protein 2)
- UGDH (UDP-glucose 6-dehydrogenase)
- EPSTI1 (epithelial stromal interaction 1)
- SPAG9 (sperm associated antigen 9)
- DSCAM (DS cell adhesion molecule)
- ZKSCAN1 (zinc finger with KRAB and SCAN domains 1)
- AGR2 (anterior gradient 2, protein disulphide isomerase family member)
- ATP2C2 (ATPase secretory pathway Ca2+ transporting 2)
- DDIT3 (DNA damage inducible transcript 3)
- ADIPOR2 (adiponectin receptor 2)
- IRS2 (insulin receptor substrate 2)
- SEC24A (SEC24 homolog A, COPII component)
- NFKBIZ (NFKB inhibitor zeta)
- DNAJC3 (DnaJ heat shock protein family (Hsp40) member C3)
- TXNIP (thioredoxin interacting protein)
- CALR (calreticulin)
- INTS6 (integrator complex subunit 6)
- SREBF2 (sterol regulatory element binding transcription factor 2)
- UBL3 (ubiquitin like 3)
- LOC112694756 (uncharaterized LOC112694756)
- ARHGAP26 (Rho GTPase activating protein 26)
- HLA-C (major histocompatibility complex, class I, C)
- TMEM263 (transmembrane protein 263)
- HM13 (histocompatibility minor 13)
- TRIM2 (tripartite motif containing 2)
- FNDC3A (fibronectin type III domain containing 3A)
- PCK1 (phosphoenolpyruvate carboxykinase 1)
- SPDYA (speedy/RINGO cell cycle regulator family member A)
- SLC12A2 (solute carrier family 12 member 2)
